Organism: Homo sapiens
Source: Harmonizome dataset CMAP Signatures of Differentially Expressed Genes for Small Molecules
Set type: small molecule perturbation
Association: gene-small molecule associations by differential expression of gene following small molecule perturbation
Measurement: gene expression by microarray

Increased expression (99):
ESR1, CACNA1G, NME8, HSD17B6, SLCO2B1, CFAP410, VCAN, RCE1, COBL, HES2, PCOTH, GYPA, SPRR1A, LILRA3, SCN10A, NHERF2, HEG1, KRT12, PTH1R, SENP3, TMT1A, ZIC3, OSGIN2, PDE10A, RAPGEFL1,
PRR5L, EGFL7, DNASE1L3, SPRYD7, HOXC4, TMOD1, CNOT9, MNMIP1, WNT8B, SH2B1, ATAT1, FABP3, SELENOP, PADI4, KSR1, TACR2, SNRK, LST1, GFI1, IL6ST, PRKG2, HCRTR1, PLA2G2E, DDX28, C1orf54,
CSF1, ZNF214, IDI2-AS1, TONSL, HTR3B, RAG2, S100A13, SIDT2, RBFOX1, ANKRD6, DBH, FLT4, TRPC1, GALNT3, RIC3, TNFRSF8, LCOR, AP4E1, EPYC, FAM149A, DZIP1, N4BP2L2, DLX5, KIF17, UGT2B15,
CTSG, IGLJ3, AAGAB, CHRNE, GJA4, CEACAM21, GNL3LP1, DGKE, SLC2A3, PAX2, MRAS, CPN2, CADM3, LILRB2, ATP10B, STRA6, GABRR2, TRIM15, CARTPT, SEMG2, CPLANE1, IBA57, ADAM3A, MFAP3L

Decreased expression (98):
PRAME, SHROOM2, TBC1D8B, OGDH, ITGA3, CLDN4, CHMP6, THBS3, RIMBP2, HAMP, ADAT1, POLA1, DTX2, GALK1, SAYSD1, STIM1, MBTPS2, ETNK2, BAG4, PCYT2, KATNIP, PTPN14, EMSY, ANKFY1, LRP5L,
MFSD12, SLC22A5, ZNF227, BTF3P12, ALKBH4, TOR4A, NDE1, FAM131B, CA9, PRSS53, NFKBIL1, ABCA7, USP21, PAK6, ANKRD27, METTL25B, UROS, PREP, PPP4R3B, PALMD, ATP8B2, RNF31, TINAGL1, PLCD1, FSTL3,
TEAD3, SFRP5, AFAP1, NEUROD1, OSMR, NME3, SPIDR, NFKBIE, SLC4A8, ABHD17B, STBD1, GPR176, HDAC5, CLCN5, SH3GLB2, SMG9, NRSN2, GLS2, DEAF1, MB, SMUG1, IQSEC2, YY2, ZNF16, HIVEP3,
POLE, PTK7, TMEM242, SLC20A2, STIP1, DHRS11, FADS2, HDAC7, LINC00597, MYLIP, PPP2R1A, GTPBP2, NDRG4, PAK3, CISH, IL7, MVP, GNA14, KLF3, ARHGAP45, CDADC1, ANXA2P1, USP5

Set: dimethadione-4607
